Organism: Homo sapiens
Source: CM4AI KOLF21J CRISPRi Gene Perturbation Atlas, Harmonizome

Up-regulated genes (284):
EPHB3, ZNF804A, PKDCC, MC5R, GOLGA8M, ETFB, DSPP, C1QL3, CELF6, TMEM150C, GREB1L, NALF2, GFI1B, RAB7B, TMPPE, ZNF516, EMILIN2, INPP5E, ZPBP, SMCO3, CXCR2, FMOD, SLC35G2, WFDC9, A1BG,
ANKRD55, SLC25A45, PEX12, LDHA, PLET1, SOX1, RASSF3, NKX2-2, RRAGD, CALR3, STARD3NL, IL23A, DSG3, CYS1, CRACDL, APOO, NBPF8, SLC37A2, CCR3, NKX2-6, RTP4, C17orf113, HSD17B13, PLCXD3, THAP7,
GPR171, KIF12, NOD2, MAP1LC3C, PCDHB4, MS4A6E, AHRR, MUSK, KNG1, CHRNB2, LRP1B, PECAM1, DUSP10, SLCO2B1, FAXC, FGF8, SH3D19, LRRC74A, KLHL35, HEXA, PITX2, LIX1, PENK, DEFB134, CARD18,
MLANA, TMEM51, GTSF1, EXOSC9, DIO1, NPIPB13, DGUOK, E2F6, LMNTD2, NMUR2, POLG, KRT15, ARHGEF15, CYTH4, PHC1, INSM1, PODNL1, HAND2, STK26, CPLANE2, POLE4, FNDC9, AKR7L, C15orf62, SLTM,
ADRB2, CFAP300, CCR7, PDILT, TMEM235, PUM1, KCNT1, FYTTD1, CCDC88C, CREG2, PSPN, CFP, ASB6, CD68, MUC6, OR6F1, KCNK3, NAT9, H3-7, CLEC4D, NFIC, PTGFR, MTMR3, HSPB6, ZBBX,
ITK, ZNF286A, CA4, SIGIRR, TBX20, ARL14EPL, FAM151A, FBXW10, GMNN, ELFN1, EBF2, FSIP1, RBPJL, RBBP8NL, TRAF4, BTNL2, IRF4, PPEF1, DCST2, GSPT1, MAGED2, RASD1, CABP4, CER1, CIB4,
SDR42E2, SFXN3, FLI1, ISLR2, CORO1B, MMP10, GSTA1, SLC6A20, QRFP, KLHL33, EBF3, BBS5, PCDHA1, SEMA3G, KLRF1, DEUP1, RGS21, SSC5D, IFIT1B, C7, C9, ZNF239, PLD6, ZBTB8A, SVOP,
P2RY11, PAIP1, ZNF835, CFAP119, ST6GALNAC1, BRICD5, LCN10, PRMT2IP, UNC93A, CDHR2, LRIF1, RPL22, GPR27, CTSS, DNAJC5, GSDMA, HERC5, C11orf91, PRPH2, CEACAM18, TMEM242, NCR3LG1, LOC124903233, SSBP1, PGLYRP1,
HCRT, COL9A2, UNC5CL, GBP3, BCAS1, FGF23, HRG, TBC1D10C, HRH4, GDA, DCLK2, FAM13B, RAB41, IDI2, SPOCK2, TEX101, SPHK1, SCML4, VWC2L, GREM1, LY96, GTPBP1, SLC9A2, ETV2, TMPRSS11E,
C7orf25, STIMATE, CIITA, TSC22D4, H2BC3, NPIPB15, AQP3, SKOR2, INSYN1, BLOC1S5, ST6GALNAC2, RAMP2, CDKN2C, FGFRL1, GSTT2B, ARHGAP36, HSD3B2, CISD2, MYOM3, PABPC1L2B, PTK6, MVB12A, OTOF, CLEC14A, SEC23A,
CLCF1, SPRR2A, TRPV6, MS4A12, MS4A15, NME3, FAM228A, TMIGD3, ZNF221, SLC6A1, ITGA11, NDUFAB1, AKAP3, NR1I2, TECTA, SLC30A3, EFCAB12, HS3ST3A1, SYT17, ASTL, RPL39, SNRPB, GDPD4, GJC1, CYCS,
NPIPB9, NUTM1, GP2, SPEM1, KCNS1, HPR, LY6G5C, B3GNT8, ABRA

Silenced gene: ISCU
